CPC009 MCF7 6H-BRD-K42499654-10.0
Homo sapiens, Enrichr library LINCS L1000 Chem Pert

Set type: genes differentially expressed after treatment with a drug or compound
Resource: https://clue.io/

Up-regulated or higher (97):
- RPAP1 (RNA polymerase II associated protein 1)
- CD81 (CD81 molecule)
- IGHM (immunoglobulin heavy constant mu)
- CCL25 (C-C motif chemokine ligand 25)
- ZNF586 (zinc finger protein 586)
- HEBP1 (heme binding protein 1)
- NR0B1 (nuclear receptor subfamily 0 group B member 1)
- NR0B2 (nuclear receptor subfamily 0 group B member 2)
- CRYGB (crystallin gamma B)
- BAZ2A (bromodomain adjacent to zinc finger domain 2A)
- SNHG20 (small nucleolar RNA host gene 20)
- DTL (denticleless E3 ubiquitin protein ligase adapter)
- TNK2 (tyrosine kinase non receptor 2)
- IFNA2 (interferon alpha 2)
- CD209 (CD209 molecule)
- CLCNKB (chloride voltage-gated channel Kb)
- UBE2C (ubiquitin conjugating enzyme E2 C)
- ECD (ecdysoneless cell cycle regulator)
- FBXO9 (F-box protein 9)
- ATP2A3 (ATPase sarcoplasmic/endoplasmic reticulum Ca2+ transporting 3)
- IL16 (interleukin 16)
- RAB11A (RAB11A, member RAS oncogene family)
- AURKA (aurora kinase A)
- GRTP1 (growth hormone regulated TBC protein 1)
- EP300 (EP300 lysine acetyltransferase)
- ERGIC3 (ERGIC and golgi 3)
- PTK2B (protein tyrosine kinase 2 beta)
- BNC2 (basonuclin zinc finger protein 2)
- CCR9 (C-C motif chemokine receptor 9)
- DICER1 (dicer 1, ribonuclease III)
- ESR1 (estrogen receptor 1)
- KCND3 (potassium voltage-gated channel subfamily D member 3)
- AMACR (alpha-methylacyl-CoA racemase)
- CD84 (CD84 molecule)
- ASRGL1 (asparaginase and isoaspartyl peptidase 1)
- MELK (maternal embryonic leucine zipper kinase)
- BHLHE40 (basic helix-loop-helix family member e40)
- CD33 (CD33 molecule)
- PRR5 (proline rich 5)
- C6orf62 (chromosome 6 open reading frame 62)
- CHMP1B (charged multivesicular body protein 1B)
- SH3BP5 (SH3 domain binding protein 5)
- METTL4 (methyltransferase 4, N6-adenosine)
- CRYGA (crystallin gamma A)
- ADCY2 (adenylate cyclase 2)
- HLTF (helicase like transcription factor)
- AMT (aminomethyltransferase)
- ITGB3 (integrin subunit beta 3)
- HNF4G (hepatocyte nuclear factor 4 gamma)
- HERC6 (HECT and RLD domain containing E3 ubiquitin protein ligase family member 6)
- ALDOB (aldolase, fructose-bisphosphate B)
- FOXC2 (forkhead box C2)
- CREB3L1 (cAMP responsive element binding protein 3 like 1)
- FAM149B1 (family with sequence similarity 149 member B1)
- AMZ2 (archaelysin family metallopeptidase 2)
- CLDN7 (claudin 7)
- CDH3 (cadherin 3)
- CASKIN2 (CASK interacting protein 2)
- CLN3 (CLN3 lysosomal/endosomal transmembrane protein, battenin)
- B3GALT1 (beta-1,3-galactosyltransferase 1)
- HSP90B1 (heat shock protein 90 beta family member 1)
- MISP (mitotic spindle positioning)
- ZNF365 (zinc finger protein 365)
- SYNGR3 (synaptogyrin 3)
- ERLIN1 (ER lipid raft associated 1)
- LOXL1 (lysyl oxidase like 1)
- CRB1 (crumbs cell polarity complex component 1)
- BMP15 (bone morphogenetic protein 15)
- ABCA1 (ATP binding cassette subfamily A member 1)
- DCUN1D4 (defective in cullin neddylation 1 domain containing 4)
- CRYGC (crystallin gamma C)
- AP2S1 (adaptor related protein complex 2 subunit sigma 1)
- CEP76 (centrosomal protein 76)
- HADHA (hydroxyacyl-CoA dehydrogenase trifunctional multienzyme complex subunit alpha)
- ARL4C (ARF like GTPase 4C)
- CDHR1 (cadherin related family member 1)
- AASS (aminoadipate-semialdehyde synthase)
- DR1 (down-regulator of transcription 1)
- HEMK1 (HemK methyltransferase 1, mitochondrial release factors N(5)-glutamine)
- UTP25 (UTP25 small subunit processome component)
- KIF1B (kinesin family member 1B)
- FKBP1A (FKBP prolyl isomerase 1A)
- PLCE1 (phospholipase C epsilon 1)
- STIMATE (STIM activating enhancer)
- APBB2 (amyloid beta precursor protein binding family B member 2)
- EMILIN1 (elastin microfibril interfacer 1)
- APEH (acylaminoacyl-peptide hydrolase)
- HSPH1 (heat shock protein family H (Hsp110) member 1)
- CPD (carboxypeptidase D)
- TMEM258 (transmembrane protein 258)
- SMNDC1 (survival motor neuron domain containing 1)
- USP14 (ubiquitin specific peptidase 14)
- NOC2L (NOC2 like nucleolar associated transcriptional repressor)
- FBXL12 (F-box and leucine rich repeat protein 12)
- AGO2 (argonaute RISC catalytic component 2)
- PKP3 (plakophilin 3)
- CEBPZ (CCAAT enhancer binding protein zeta)

Down-regulated or lower (49):
ABCE1, ADGRG1, AGXT, ALDH9A1, ALDOA, ANAPC5, AOX1, ARHGEF2, ASAP3, BGN, CCDC91, CD163, CD24, CDC14A, CEP72, CHST3, CLEC1B, CNOT3, CNOT8, COCH, COL4A3, CPSF7, CSGALNACT2, DDR2, DHX38,
DNAJC6, ESRP2, FUBP1, GM2A, GSAP, HUS1, IFT81, IL22RA1, IQCH, ITGB4, ITGB5, KLK13, NRCAM, NRSN2, NRTN, OAZ2, OCEL1, PDE4DIP, PPID, PTGDR, PTPN13, TCF12, TP53BP1, ZNF821
